Organism: Homo sapiens
Source: Harmonizome dataset Tahoe Therapeutics Tahoe 100M Perturbation Atlas
Set type: drug perturbation
Association: gene-drug perturbation associations by differential expression of gene following drug perturbation
Measurement: gene expression by RNA-seq

Increased expression (100):
GAPDH, ITGA2, AKAP12, ERO1A, TMSB10, PTMA, HSP90AA1, ANGPTL4, RPLP1, B2M, RPL26, IGFBP3, NDRG1, P4HB, KTN1, PLOD2, ENO1, LDHA, UGCG, VIM, SLC2A3, FNDC3B, FN1, CALM1, MACF1,
RPS12, ESYT2, RBPJ, PNISR, RPS8, RPL12, PPIG, PGK1, PFN1, MT2A, LOC112694756, IFIT3, PAG1, IFITM3, WARS1, ASPH, TMF1, RSAD2, FNDC3A, RPL36, RPL11, EGFR, HSP90AB1, RPL32, PRRC2C,
RPS29, SQSTM1, HSP90B1, RPS23, POMP, RPL23, BAIAP2L1, RIGI, RIOK3, RPL9, ANKRD26, YBX3, SET, LRRFIP1, FTH1, LOC102724023, DHRS7, TPT1, FAM162A, CCND1, ZC3HAV1, BCAR3, PDIA3, RPS3, WWOX,
EIF5B, IGF2, DDX60, SLCO4A1, RNASEH2A, CD55, VMP1, RPL37, PCED1B, FTL, VEGFA, PTPN1, IFIT2, RPL31, RPS17, PLEK2, SMARCA5, RACK1, TRAM2, ACSL3, CAPN2, VPS53, HLA-B, PSMA7, SEC62

Decreased expression (100):
- DSCAM (DS cell adhesion molecule)
- TAS2R14 (taste 2 receptor member 14)
- ANKRD28 (ankyrin repeat domain 28)
- RBM39 (RNA binding motif protein 39)
- NAV2 (neuron navigator 2)
- TRIO (trio Rho guanine nucleotide exchange factor)
- DNER (delta/notch like EGF repeat containing)
- KCNMA1 (potassium calcium-activated channel subfamily M alpha 1)
- UBE2E2 (ubiquitin conjugating enzyme E2 E2)
- ZFAND3 (zinc finger AN1-type containing 3)
- PHLDB2 (pleckstrin homology like domain family B member 2)
- WAC (WW domain containing adaptor with coiled-coil)
- BIRC6 (baculoviral IAP repeat containing 6)
- TAF1D (TATA-box binding protein associated factor, RNA polymerase I subunit D)
- ATXN1 (ataxin 1)
- THSD4 (thrombospondin type 1 domain containing 4)
- ZNF609 (zinc finger protein 609)
- HNRNPH1 (heterogeneous nuclear ribonucleoprotein H1)
- AHNAK (AHNAK nucleoprotein)
- MAP3K20 (mitogen-activated protein kinase kinase kinase 20)
- MARCHF6 (membrane associated ring-CH-type finger 6)
- SMYD3 (SET and MYND domain containing 3)
- UACA (uveal autoantigen with coiled-coil domains and ankyrin repeats)
- AKAP13 (A-kinase anchoring protein 13)
- TRPC4AP (transient receptor potential cation channel subfamily C member 4 associated protein)
- SEMA3A (semaphorin 3A)
- SMG1 (SMG1 nonsense mediated mRNA decay associated PI3K related kinase)
- BIRC2 (baculoviral IAP repeat containing 2)
- RAD51B (RAD51 paralog B)
- ZEB1 (zinc finger E-box binding homeobox 1)
- FER (FER tyrosine kinase)
- CDKAL1 (CDKAL1 threonylcarbamoyladenosine tRNA methylthiotransferase)
- NIPBL (NIPBL cohesin loading factor)
- MAP1B (microtubule associated protein 1B)
- TBC1D5 (TBC1 domain family member 5)
- APBB2 (amyloid beta precursor protein binding family B member 2)
- CBFA2T2 (CBFA2/RUNX1 partner transcriptional co-repressor 2)
- MBNL1 (muscleblind like splicing regulator 1)
- FNIP1 (folliculin interacting protein 1)
- PTK2 (protein tyrosine kinase 2)
- NUP98 (nucleoporin 98 and 96 precursor)
- HDLBP (high density lipoprotein binding protein)
- VCL (vinculin)
- TENT2 (terminal nucleotidyltransferase 2)
- AFF4 (ALF transcription elongation factor 4)
- EFNA5 (ephrin A5)
- CEP95 (centrosomal protein 95)
- SETD5 (SET domain containing 5)
- MAP3K5 (mitogen-activated protein kinase kinase kinase 5)
- TPM4 (tropomyosin 4)
- YAP1 (Yes1 associated transcriptional regulator)
- WDR33 (WD repeat domain 33)
- RABGAP1 (RAB GTPase activating protein 1)
- LRRFIP2 (LRR binding FLII interacting protein 2)
- ATM (ATM serine/threonine kinase)
- HDAC9 (histone deacetylase 9)
- RFX7 (regulatory factor X7)
- OGA (O-GlcNAcase)
- SEMA3C (semaphorin 3C)
- ABL1 (ABL proto-oncogene 1, non-receptor tyrosine kinase)
- DERA (deoxyribose-phosphate aldolase)
- NCOR1 (nuclear receptor corepressor 1)
- TM4SF1 (transmembrane 4 L six family member 1)
- TOP2A (DNA topoisomerase II alpha)
- ATG7 (autophagy related 7)
- NUP58 (nucleoporin 58)
- KIAA1328 (KIAA1328)
- ETNK1 (ethanolamine kinase 1)
- TBC1D8 (TBC1 domain family member 8)
- ABL2 (ABL proto-oncogene 2, non-receptor tyrosine kinase)
- IARS1 (isoleucyl-tRNA synthetase 1)
- PARD3 (par-3 family cell polarity regulator)
- SMC4 (structural maintenance of chromosomes 4)
- PBX3 (PBX homeobox 3)
- UQCC1 (ubiquinol-cytochrome c reductase complex assembly factor 1)
- PITPNC1 (phosphatidylinositol transfer protein cytoplasmic 1)
- NALCN (sodium leak channel, non-selective)
- NBEAL1 (neurobeachin like 1)
- RAB1A (RAB1A, member RAS oncogene family)
- GNAS (GNAS complex locus)
- DIAPH3 (diaphanous related formin 3)
- HSPA5 (heat shock protein family A (Hsp70) member 5)
- DLG1 (discs large MAGUK scaffold protein 1)
- REV3L (REV3 like, DNA directed polymerase zeta catalytic subunit)
- MON2 (MON2 regulator of endosome-to-Golgi trafficking)
- GOLGA3 (golgin A3)
- GPC6 (glypican 6)
- SNX14 (sorting nexin 14)
- MAPKAP1 (MAPK associated protein 1)
- KIAA1958 (KIAA1958)
- TM9SF3 (transmembrane 9 superfamily member 3)
- SMAD3 (SMAD family member 3)
- FBXL7 (F-box and leucine rich repeat protein 7)
- KLF7 (KLF transcription factor 7)
- USP34 (ubiquitin specific peptidase 34)
- PDE4D (phosphodiesterase 4D)
- ARIH1 (ariadne RBR E3 ubiquitin protein ligase 1)
- RAD21 (RAD21 cohesin complex component)
- PARP4 (poly(ADP-ribose) polymerase family member 4)
- USP12 (ubiquitin specific peptidase 12)

Set: Larotrectinib_SW 1271
Larotrectinib perturbation in SW 1271 cell line (Tahoe Therapeutics)
